Organism: Homo sapiens
Source: Enrichr library LINCS L1000 Chem Pert
Set type: genes differentially expressed after treatment with a drug or compound
Resource: https://clue.io/

Up-regulated or higher (108):
- BAP1 (BRCA1 associated deubiquitinase 1)
- ANGEL2 (angel homolog 2)
- ENPP1 (ectonucleotide pyrophosphatase/phosphodiesterase 1)
- BCLAF1 (BCL2 associated transcription factor 1)
- ACTG1 (actin gamma 1)
- KBTBD2 (kelch repeat and BTB domain containing 2)
- CEP72 (centrosomal protein 72)
- CEBPD (CCAAT enhancer binding protein delta)
- REEP5 (receptor accessory protein 5)
- ADH5 (alcohol dehydrogenase 5 (class III), chi polypeptide)
- SPINK2 (serine peptidase inhibitor Kazal type 2)
- EPB41L1 (erythrocyte membrane protein band 4.1 like 1)
- CD207 (CD207 molecule)
- ATP2B1 (ATPase plasma membrane Ca2+ transporting 1)
- CALM1 (calmodulin 1)
- MIR9-1HG (MIR9-1 host gene)
- PTK2B (protein tyrosine kinase 2 beta)
- C1orf159 (chromosome 1 open reading frame 159)
- CCZ1 (CCZ1 vacuolar protein trafficking and biogenesis associated)
- GABRA3 (gamma-aminobutyric acid type A receptor subunit alpha3)
- ARID4B (AT-rich interaction domain 4B)
- ASPN (asporin)
- P2RY2 (purinergic receptor P2Y2)
- ADAM17 (ADAM metallopeptidase domain 17)
- CCDC106 (coiled-coil domain containing 106)
- CCL18 (C-C motif chemokine ligand 18)
- GABRB3 (gamma-aminobutyric acid type A receptor subunit beta3)
- ARHGAP28 (Rho GTPase activating protein 28)
- PPP2R5D (protein phosphatase 2 regulatory subunit B'delta)
- EEF1D (eukaryotic translation elongation factor 1 delta)
- ASMT (acetylserotonin O-methyltransferase)
- COPS8 (COP9 signalosome subunit 8)
- CREB3L1 (cAMP responsive element binding protein 3 like 1)
- B9D2 (B9 domain containing 2)
- CEP76 (centrosomal protein 76)
- CCHCR1 (coiled-coil alpha-helical rod protein 1)
- FRMPD1 (FERM and PDZ domain containing 1)
- DOCK6 (dedicator of cytokinesis 6)
- GCAT (glycine C-acetyltransferase)
- CTBP2 (C-terminal binding protein 2)
- CAPZA2 (capping actin protein of muscle Z-line subunit alpha 2)
- FZR1 (fizzy and cell division cycle 20 related 1)
- CEMIP2 (cell migration inducing hyaluronidase 2)
- ARPC2 (actin related protein 2/3 complex subunit 2)
- CAV2 (caveolin 2)
- ATP6V0E1 (ATPase H+ transporting V0 subunit e1)
- HEBP1 (heme binding protein 1)
- AP1M2 (adaptor related protein complex 1 subunit mu 2)
- CHRNA4 (cholinergic receptor nicotinic alpha 4 subunit)
- ADRB2 (adrenoceptor beta 2)
- DNAJB4 (DnaJ heat shock protein family (Hsp40) member B4)
- ATP6V0C (ATPase H+ transporting V0 subunit c)
- H2BC8 (H2B clustered histone 8)
- XK (X-linked Kx blood group antigen, Kell and VPS13A binding protein)
- CIRBP (cold inducible RNA binding protein)
- HLA-DRA (major histocompatibility complex, class II, DR alpha)
- FGF5 (fibroblast growth factor 5)
- ATXN2L (ataxin 2 like)
- CLN8 (CLN8 transmembrane ER and ERGIC protein)
- GSTM1 (glutathione S-transferase mu 1)
- DUSP3 (dual specificity phosphatase 3)
- HLTF (helicase like transcription factor)
- PKP3 (plakophilin 3)
- CAPN10 (calpain 10)
- ADA (adenosine deaminase)
- GNAI3 (G protein subunit alpha i3)
- CDC40 (cell division cycle 40)
- CCR9 (C-C motif chemokine receptor 9)
- TMEM230 (transmembrane protein 230)
- NFATC4 (nuclear factor of activated T cells 4)
- HLF (HLF transcription factor, PAR bZIP family member)
- DDIT4 (DNA damage inducible transcript 4)
- EDA (ectodysplasin A)
- SCRN1 (secernin 1)
- HSD17B11 (hydroxysteroid 17-beta dehydrogenase 11)
- FAM50A (family with sequence similarity 50 member A)
- CCT8L2 (chaperonin containing TCP1 subunit 8 like 2)
- CCNB1 (cyclin B1)
- ASRGL1 (asparaginase and isoaspartyl peptidase 1)
- ATRAID (all-trans retinoic acid induced differentiation factor)
- ASXL2 (ASXL transcriptional regulator 2)
- POP4 (POP4 ribonuclease P/MRP subunit)
- ENOSF1 (enolase superfamily member 1)
- PIGB (phosphatidylinositol glycan anchor biosynthesis class B)
- DNAI2 (dynein axonemal intermediate chain 2)
- ESR1 (estrogen receptor 1)
- CARTPT (CART prepropeptide)
- ACSBG1 (acyl-CoA synthetase bubblegum family member 1)
- ABR (ABR activator of RhoGEF and GTPase)
- APMAP (adipocyte plasma membrane associated protein)
- RBMX (RNA binding motif protein X-linked)
- ARHGEF18 (Rho/Rac guanine nucleotide exchange factor 18)
- EBP (EBP cholestenol delta-isomerase)
- FAM149B1 (family with sequence similarity 149 member B1)
- CPN2 (carboxypeptidase N subunit 2)
- RAC2 (Rac family small GTPase 2)
- ZWINT (ZW10 interacting kinetochore protein)
- ATG9A (autophagy related 9A)
- CDH3 (cadherin 3)
- ZWILCH (zwilch kinetochore protein)
- IL22RA1 (interleukin 22 receptor subunit alpha 1)
- CDC14B (cell division cycle 14B)
- FERMT2 (FERM domain containing kindlin 2)
- DNAH9 (dynein axonemal heavy chain 9)
- DNAJC22 (DnaJ heat shock protein family (Hsp40) member C22)
- TCERG1 (transcription elongation regulator 1)
- C2orf68 (chromosome 2 open reading frame 68)
- MRPS16 (mitochondrial ribosomal protein S16)

Down-regulated or lower (43):
AGO2, AIMP1, BMP3, BRAP, C6orf62, CACYBP, CBFA2T2, CCPG1, CDK16, CEP104, CIZ1, CLCN7, CLTA, CRISP3, CRK, DCTN5, DCUN1D4, DENND6B, DTNB, ERG28, ETF1, GABBR1, GFPT1, GP2, GPD2,
H2AC11, HHLA1, IFT81, IGF1R, NALF2, NPAS2, NR0B2, NRF1, NRG1, OGDH, OPCML, OXCT1, PAH, PNLIPRP2, PPID, PTPN13, RPL39L, ZNF10

Gene list: CPC006 SW620 6H-sb 225002-11.1
